Organism: Homo sapiens
Source: Harmonizome dataset LINCS L1000 CMAP CRISPR Knockout Consensus Signatures
Set type: gene perturbation
Association: gene-gene associations by differential expression of gene A following perturbation of gene B
Measurement: gene expression by L1000 assay

Increased expression (250):
PCNA, BASP1, S100A12, SLC25A13, TXNDC9, ZBTB18, QPCT, ARG1, LYZ, PLOD2, KAZN, COL11A1, FCN1, TPD52, VCAM1, RHOB, FPR1, G0S2, LTF, MTCL1, ANXA3, IL7R, JADE1, GALNT7, TFF1,
MT1F, CTBP2, DEFA4, ALDH2, SPINT2, VCAN, OLFM4, VOPP1, MRPS2, CPS1, CLC, PSPH, SHTN1, APOBEC3B, LEF1, CSRP1, NNMT, LOXL2, HMGCS2, PTPRD, DDAH1, STC2, RRBP1, PLAAT3, MBNL1,
PON2, MCM6, MICAL2, LONP2, NOP56, IGSF6, GCA, MINK1, UPF3A, PIN1, GOLM1, IFI30, SLC38A1, NTS, DEPTOR, MARCKS, DDIT3, ATP2A3, USP48, SOX9, BIRC3, IL32, PLBD1, MICU2, SOCS1,
CKS2, CEACAM8, GNA11, ZNF721, TSPO, ENC1, UGCG, RXYLT1, KRT7, ELANE, SMYD2, CLEC4A, HEPH, ACSL1, MYBL1, BICC1, MNDA, PLK2, RIN2, S100P, ABCC4, EZR, DNAJA3, TLE1, GLS,
ANXA4, POU2AF1, KRT18, ASB13, AQP9, DNAJB14, MFAP3L, LSM5, ZMIZ1, NAT1, PRKCZ, RBM47, CPB1, UGT2B28, CDC20, VNN1, CUX1, CYBB, HPRT1, PPM1H, CA2, SAXO6, ZMIZ2, TMEM97, FXYD2,
CSGALNACT1, SF3A2, NOTCH2NLA, GPRC5B, ABCC3, CRISPLD2, LY75, PPM1B, RUFY3, WSB1, TBL1X, APMAP, CAMKK2, PXDN, GRB14, TCF7, EFHD2, HSPH1, CHST15, CXCL5, PLA2G7, PKP4, TM4SF4, SERPINI1, NSFL1C,
COL5A1, MPO, CERK, ZNF160, SLC46A3, CSF2RB, MSH2, SMC1A, BGN, ALOX5, SAC3D1, CHMP4A, TBC1D4, VEGFA, ZMYM2, LASP1, ZBTB38, UGP2, SLC25A15, MT1G, CCNB1, STAG2, TNS3, PLIN2, CNTN1,
RAP1GAP2, SULT1C2, MT1H, MT1X, NID2, GALNT10, TBC1D31, SLC7A1, LITAF, TRIB2, NUDT15, YWHAH, LCK, DKFZP586I1420, G3BP2, FANCL, APOBEC3A, TGOLN2, RASGRP1, NAV2, EIF5B, TMBIM4, FAHD2A, XYLT1, TIMELESS,
MS4A1, NAP1L3, CXCL9, CST7, DIP2A, CEP83, GZMA, PLXNC1, UTP14A, ARL4A, WASHC4, RAB20, MOCOS, CSTF2T, SAMSN1, HGD, KCNJ16, ANAPC5, TYMS, NAA40, DACT1, CENPU, KIF20A, NCF1C, GSTP1,
TARP, NUP58, TGFBI, GINS2, PTP4A2, SRD5A1, SLC2A3, TUBA4A, ITGAV, TRIB3, NBL1, ZNF423, PYGL, SAP30, THAP11, C5AR1, EFHD1, PRG2, NT5C2, ATG101, TMEM131, SLC3A1, SLC17A7, ENPP4, FA2H

Decreased expression (248):
GNAS, IFI27, ADH1B, LCP1, CYP4B1, IFI44L, CRABP2, TIMP3, RPS4Y1, EMP1, SRPX, IFI44, KDM5D, S100A2, IFI16, MPZL2, IGFBP6, CLIC5, KRT5, KRT13, FOLR1, ID1, PLTP, CD99, MEIS1,
CRYBG1, PDZD2, SCGB1A1, MX1, MYH11, AHNAK2, PODXL, PCOLCE2, FABP4, GLUL, IFIT1, EIF1AY, PLCB1, TACSTD2, FGFBP1, BEX4, ATF3, LPXN, NVL, SERPINF1, PTN, ACTG2, RANBP9, ACTA2, UBE2L6,
KRT6A, TGFBR3, CD59, ATP1A1, ID3, DYRK3, FHL1, SELENOP, ZNF185, CLEC2B, SERPINB2, SOX11, GEM, CES1, MOXD1, MEN1, ODAM, PLN, BTG3, WDR26, USP18, LAMP3, SERPINB3, MX2, C3,
MAB21L2, ADAMTS1, GRB7, YBX3, TFPI, DDX3Y, SLC6A14, SPINK5, PIGP, PRAME, MEIS2, OAS1, POSTN, ME2, IFI6, RPS6KA2, MAOA, MEOX2, GPR87, MAGEA3, SPRR3, MFAP5, NEAT1, IFITM3, LY6E,
OAS3, RGS17, BMP7, NID1, WLS, S100A14, C14orf132, FEZ1, TP53I3, RIPK4, DLD, LAMA4, CALML3, SFTPB, JAM2, TMEM255A, CCL20, HEY1, NEBL, USP9Y, CLCA4, SCEL, DSG3, SPRR1B, SLC35G2,
RGCC, PPL, TRIM22, FLRT3, NELL1, PTGER4, ARL6IP5, IGFBP2, PITX1, ABCA8, CLDND1, MN1, OAS2, GPC3, UBE3C, RBMS1, TNNC1, TRIM29, MAB21L1, TNS1, RNH1, MBD2, DCN, AQP1, CLDN7,
ALDH1A3, ST14, RPS6KA3, ARHGEF6, TMPRSS4, CCNG1, FOXD1, SPARC, SLC34A2, EMP2, ANKS1B, RAB4A, SLC6A15, DEFB1, FILIP1L, GPR161, AREG, NHS, ID2, FZD6, FXYD3, SFTPC, ADGRG2, PLA2G2A, MATN2,
CHRDL1, LAMB3, NR1H2, SP110, CSTA, MAGEA12, SPARCL1, SLIT1, PRMT1, PSMD6, INAVA, SERPINB5, ESRP1, ADIRF, FABP5, IL13RA2, PLAT, RHCG, RAB25, DSC2, MDK, COL15A1, ISG15, DERA, DLST,
DCHS1, EGR2, FKBP5, MEX3C, ZW10, TAC1, GPX3, KLK10, KRT15, BPIFA1, CLCA2, MUC16, KCTD5, EFEMP1, LGALS3BP, PTHLH, TENT5A, SINHCAF, ISL1, TCIM, DPYD, CD320, RDX, CALHM2, KRT19,
CEMIP, SFTPA2, AQP3, DMAC2L, YES1, EGR3, REXO2, ATAD2, BST2, SERPINB4, FMO2, LAMA3, PLD3, NCK1, COLEC12, IVNS1ABP, DES, HLA-B, CLEC3B, FERMT2, NPR1, OGN, CST1

Set: FZD10
frizzled class receptor 10. This gene is a member of the frizzled gene family. Members of this family encode 7-transmembrane domain proteins that are receptors for the Wingless type MMTV integration site family of signaling proteins. Most frizzled receptors are coupled to the beta-catenin canonical signaling pathway. Using array analysis, expression of this intronless gene is significantly up-regulated in two cases of primary colon cancer. [provided by RefSeq, Jul 2008] (NCBI Entrez Gene Database, 11211)
Link: https://ncbi.nlm.nih.gov/gene/11211
